Gene list: CPC008 PC3 24H-BRD-K77547509-10.0
Species: Homo sapiens
Database: Enrichr library LINCS L1000 Chem Pert
Set type: genes differentially expressed after treatment with a drug or compound
Resource: https://clue.io/

Up-regulated or higher (39):
- ANK2 (ankyrin 2)
- APOE (apolipoprotein E)
- AURKA (aurora kinase A)
- CCND2 (cyclin D2)
- CDKN2D (cyclin dependent kinase inhibitor 2D)
- CEP104 (centrosomal protein 104)
- CEP85 (centrosomal protein 85)
- CTRB2 (chymotrypsinogen B2)
- DCAF11 (DDB1 and CUL4 associated factor 11)
- DKFZP434A062 (uncharacterized LOC26102)
- EDA2R (ectodysplasin A2 receptor)
- EPS8 (EGFR pathway substrate 8, signaling adaptor)
- GBE1 (1,4-alpha-glucan branching enzyme 1)
- HUS1 (HUS1 checkpoint clamp component)
- IDS (iduronate 2-sulfatase)
- IGFBP1 (insulin like growth factor binding protein 1)
- ITGA2B (integrin subunit alpha 2b)
- ITGB3 (integrin subunit beta 3)
- MELK (maternal embryonic leucine zipper kinase)
- NPBWR2 (neuropeptides B and W receptor 2)
- NR2F6 (nuclear receptor subfamily 2 group F member 6)
- NRXN2 (neurexin 2)
- PKLR (pyruvate kinase L/R)
- PMP22 (peripheral myelin protein 22)
- PMPCA (peptidase, mitochondrial processing subunit alpha)
- PNLIPRP2 (pancreatic lipase related protein 2 (gene/pseudogene))
- PNP (purine nucleoside phosphorylase)
- PRC1 (protein regulator of cytokinesis 1)
- PRY (PTPN13 like Y-linked)
- RARB (retinoic acid receptor beta)
- RFX1 (regulatory factor X1)
- RPL18 (ribosomal protein L18)
- SHC1 (SHC adaptor protein 1)
- SLC3A2 (solute carrier family 3 member 2)
- SOX11 (SRY-box transcription factor 11)
- ST3GAL6 (ST3 beta-galactoside alpha-2,3-sialyltransferase 6)
- TAF1A (TATA-box binding protein associated factor, RNA polymerase I subunit A)
- TNFAIP8 (TNF alpha induced protein 8)
- TNFRSF11B (TNF receptor superfamily member 11b)

Down-regulated or lower (23):
- AQP5 (aquaporin 5)
- ATP6V1D (ATPase H+ transporting V1 subunit D)
- CALM1 (calmodulin 1)
- CCDC40 (coiled-coil domain 40 molecular ruler complex subunit)
- CHIC2 (cysteine rich hydrophobic domain 2)
- CLIC4 (CLIC family member 4)
- CMA1 (chymase 1)
- COL4A3 (collagen type IV alpha 3 chain)
- COMMD8 (COMM domain containing 8)
- E2F4 (E2F transcription factor 4)
- EPB41L1 (erythrocyte membrane protein band 4.1 like 1)
- GABPB1 (GA binding protein transcription factor subunit beta 1)
- GABRA4 (gamma-aminobutyric acid type A receptor subunit alpha4)
- JMJD6 (jumonji domain containing 6, arginine demethylase and lysine hydroxylase)
- MYBL2 (MYB proto-oncogene like 2)
- NFIB (nuclear factor I B)
- NFKB2 (nuclear factor kappa B subunit 2)
- RASA1 (RAS p21 protein activator 1)
- TLE1 (TLE family member 1, transcriptional corepressor)
- TRIB1 (tribbles pseudokinase 1)
- ZNF862 (zinc finger protein 862)
- ZSCAN18 (zinc finger and SCAN domain containing 18)
- ZSCAN2 (zinc finger and SCAN domain containing 2)
